Set: CPC014 MCF7 6H-r2146-10.0
Species: Homo sapiens
Database: Enrichr library LINCS L1000 Chem Pert
Set type: genes differentially expressed after treatment with a drug or compound
Resource: https://clue.io/

Up-regulated or higher (166):
AASS, ABAT, ABCA1, ABCA5, ACP1, ACP2, ACTG1, ADAM10, ADH5, AKAP8L, AKAP9, AKR1B1, ALDOB, ALOX15, AMT, AMZ2, ANGPT2, ANKRD12, APBB2, APOL3, APOL5, APOOL, ARHGAP12, ARHGEF3, ASMTL,
ASRGL1, ATG4B, ATP11B, ATP6V1E1, AURKA, AZGP1P1, BATF, BBLN, BNC2, BSPRY, BTN3A3, BUB1, C11ORF48, C1orf56, C5, CACYBP, CASKIN2, CBLL1, CCDC144A, CCKAR, CCL25, CCR3, CD40, CD55, CD81,
CD84, CDHR1, CDKL1, CFAP410, CHMP1B, CHRNA9, CHST5, CLDN7, CLN3, CNPY2, CNTN1, COL4A3, COLGALT2, CORIN, CPED1, CRB1, CRBN, CREB1, CRTC3, CRY2, CYB5A, CYP2J2, CYP2W1, CZIB, DBH,
DCAF10, DDX18, DICER1, DSG2, DTL, DVL1, DYRK1B, EFNB1, EIF2B3, ENSA, EP300, EPN2, ERGIC3, ERLIN1, FABP1, FAM149B1, FAM168B, FBXL12, FNBP1, FOXE1, FRS3, FSCN1, FZD1, FZD6, GABRB3,
GAS2, GDI2, GRID2, GRN, GYG1, HBEGF, HERC6, HNF4G, HSP90B1, HSPH1, IAPP, IARS1, IFNA2, IGLV2-23, INVS, ITGA2, ITGA4, JUN, KLHL21, LILRB3, LOXL1, MAIP1, MAPKAPK5-AS1, MBNL1, MBNL2,
MELK, NALF1, NOTCH1, NR0B2, NREP, NTRK2, NUSAP1, P4HA2, PAX4, PCLAF, PHGDH, PIP4K2C, PKP3, PLCE1, PLS1, PRKAG2, PRR5, PTK2B, RITA1, RNF34, RPA2, SH3BP5, SIRT3, SLC25A13, SLC52A1,
SNHG20, SPACA9, SSBP2, STIMATE, STXBP2, SYNGR3, TBC1D1, TIGAR, TMEM258, TMEM39B, TRIM13, UBE2C, UBE3B, YJU2, ZC3H7B, ZNF586

Down-regulated or lower (97):
- BLOC1S1 (biogenesis of lysosomal organelles complex 1 subunit 1)
- IFT74 (intraflagellar transport 74)
- ZEB1 (zinc finger E-box binding homeobox 1)
- MFNG (MFNG O-fucosylpeptide 3-beta-N-acetylglucosaminyltransferase)
- HUS1 (HUS1 checkpoint clamp component)
- PCM1 (pericentriolar material 1)
- ALDOA (aldolase, fructose-bisphosphate A)
- ZNF148 (zinc finger protein 148)
- TRAPPC6A (trafficking protein particle complex subunit 6A)
- GAR1 (GAR1 ribonucleoprotein)
- PRMT8 (protein arginine methyltransferase 8)
- KRT85 (keratin 85)
- BLNK (B cell linker)
- ZNF451 (zinc finger protein 451)
- ARID3B (AT-rich interaction domain 3B)
- NR1H2 (nuclear receptor subfamily 1 group H member 2)
- COPB2 (coat protein complex I subunit beta 2)
- TMCO1 (transmembrane and coiled-coil domains 1)
- CNOT4 (CCR4-NOT transcription complex subunit 4)
- LOC400084
- GNPAT (glyceronephosphate O-acyltransferase)
- NRXN2 (neurexin 2)
- NPAS2 (neuronal PAS domain protein 2)
- IL1R1 (interleukin 1 receptor type 1)
- TRIM23 (tripartite motif containing 23)
- B3GNT1
- EPOR (erythropoietin receptor)
- ANO10 (anoctamin 10)
- DYRK1B (dual specificity tyrosine phosphorylation regulated kinase 1B)
- ITPR1 (inositol 1,4,5-trisphosphate receptor type 1)
- FBXO11 (F-box protein 11)
- PRAMEF11 (PRAME family member 11)
- AKAP13 (A-kinase anchoring protein 13)
- ZNF83 (zinc finger protein 83)
- CALD1 (caldesmon 1)
- ALDH9A1 (aldehyde dehydrogenase 9 family member A1)
- IDH2 (isocitrate dehydrogenase (NADP(+)) 2)
- COX7B (cytochrome c oxidase subunit 7B)
- NOSIP (nitric oxide synthase interacting protein)
- PUS7L (pseudouridine synthase 7 like)
- HESX1 (HESX homeobox 1)
- ASMT (acetylserotonin O-methyltransferase)
- ELK4 (ETS transcription factor ELK4)
- HNRNPDL (heterogeneous nuclear ribonucleoprotein D like)
- DCP1A (decapping mRNA 1A)
- CRYZ (crystallin zeta)
- ALDOC (aldolase, fructose-bisphosphate C)
- BLK (BLK proto-oncogene, Src family tyrosine kinase)
- WSB1 (WD repeat and SOCS box containing 1)
- ZNF362 (zinc finger protein 362)
- GPR161 (G protein-coupled receptor 161)
- CCDC40 (coiled-coil domain 40 molecular ruler complex subunit)
- CERS4 (ceramide synthase 4)
- DSP (desmoplakin)
- TMEM97 (transmembrane protein 97)
- SNTB2 (syntrophin beta 2)
- ADAMTS7 (ADAM metallopeptidase with thrombospondin type 1 motif 7)
- CD4 (CD4 molecule)
- BBIP1 (BBSome interacting protein 1)
- COX7A2 (cytochrome c oxidase subunit 7A2)
- GAL (galanin and GMAP prepropeptide)
- EFCAB11 (EF-hand calcium binding domain 11)
- BBS7 (Bardet-Biedl syndrome 7)
- CD3G (CD3 gamma subunit of T-cell receptor complex)
- GPR88 (G protein-coupled receptor 88)
- GUCY1A1 (guanylate cyclase 1 soluble subunit alpha 1)
- GGCX (gamma-glutamyl carboxylase)
- CLEC1B (C-type lectin domain family 1 member B)
- ARL6IP4 (ARF like GTPase 6 interacting protein 4)
- CCDC81 (coiled-coil domain containing 81)
- CCDC33 (coiled-coil domain containing 33)
- PSMB10 (proteasome 20S subunit beta 10)
- TP53BP1 (tumor protein p53 binding protein 1)
- CASP10 (caspase 10)
- SMC3 (structural maintenance of chromosomes 3)
- YRDC (yrdC N6-threonylcarbamoyltransferase domain containing)
- B4GALT7 (beta-1,4-galactosyltransferase 7)
- DNAH6 (dynein axonemal heavy chain 6)
- CD7 (CD7 molecule)
- EPAS1 (endothelial PAS domain protein 1)
- UGGT1 (UDP-glucose glycoprotein glucosyltransferase 1)
- H2BC8 (H2B clustered histone 8)
- INHBA (inhibin subunit beta A)
- FUBP1 (far upstream element binding protein 1)
- CD164 (CD164 molecule)
- CACNB2 (calcium voltage-gated channel auxiliary subunit beta 2)
- ALCAM (activated leukocyte cell adhesion molecule)
- CTNNA1 (catenin alpha 1)
- NRSN2 (neurensin 2)
- OR7E47P (olfactory receptor family 7 subfamily E member 47 pseudogene)
- BABAM2 (BRISC and BRCA1 A complex member 2)
- ALDH4A1 (aldehyde dehydrogenase 4 family member A1)
- SPAG7 (sperm associated antigen 7)
- ATIC (5-aminoimidazole-4-carboxamide ribonucleotide formyltransferase/IMP cyclohydrolase)
- ARID5B (AT-rich interaction domain 5B)
- CTTN (cortactin)
- DCPS (decapping enzyme, scavenger)
